Set: 4EGI-1_KATO III
Species: Homo sapiens
Database: Harmonizome dataset Tahoe Therapeutics Tahoe 100M Perturbation Atlas
Description: 4EGI-1 perturbation in KATO III cell line (Tahoe Therapeutics)
Set type: drug perturbation
Association: gene-drug perturbation associations by differential expression of gene following drug perturbation
Measurement: gene expression by RNA-seq

Increased expression (100):
MAML2, LMO7, MBNL2, FNDC3B, GPRC5A, EZR, ATXN1, AGAP1, LPP, SPTBN1, PDLIM5, MYOF, GULP1, IMMP2L, ATF7IP2, EEPD1, EMP1, BCL2L1, PTPRK, VEGFA, VMP1, MYO1E, MBNL1, DSPP, ITGA2,
SEPTIN9, TJP1, NEDD4L, AKAP13, MYH9, EXT1, VCL, NFAT5, BACE2, NUPR1, SYNE2, TMC5, FRMD5, RUNX1, CTNNA1, DOCK5, FTH1, ZSWIM6, POF1B, SLC20A2, EXOC4, ITGA3, NCEH1, CDK6, BTBD9,
ANXA11, SH3RF1, TNFRSF21, FAT1, NDRG1, GMDS, SPTAN1, KLHL29, TBL1XR1, ZBTB20, PPP1R15A, INTS6, COBL, ANXA1, CADPS2, RNF213, FOXO3, SNX9, ARHGAP32, HSPA8, KRT8, PLEC, C6orf132, CATSPERB, MPRIP,
AKAP9, ANXA3, GOLGB1, LCN2, CLDN4, CRIM1, NCOA7, WWC1, CYP3A5, ST14, RAD51B, MYO1D, PTPRN2, DST, SLC38A2, IL1RAP, ARHGEF12, BCAS3, MACROD2, FNIP1, PTPN12, BAIAP2L1, HIVEP2, SHB, HKDC1

Decreased expression (100):
- NPSR1 (neuropeptide S receptor 1)
- HSPA5 (heat shock protein family A (Hsp70) member 5)
- TMSB10 (thymosin beta 10)
- SCD (stearoyl-CoA desaturase)
- GAPDH (glyceraldehyde-3-phosphate dehydrogenase)
- HSP90B1 (heat shock protein 90 beta family member 1)
- HSD17B12 (hydroxysteroid 17-beta dehydrogenase 12)
- S100A6 (S100 calcium binding protein A6)
- PTMA (prothymosin alpha)
- PDIA3 (protein disulfide isomerase family A member 3)
- INSIG1 (insulin induced gene 1)
- S100A10 (S100 calcium binding protein A10)
- EPCAM (epithelial cell adhesion molecule)
- RRBP1 (ribosome binding protein 1)
- ARL6IP1 (ARL6 interacting reticulophagy regulator 1)
- ACACA (acetyl-CoA carboxylase alpha)
- FDFT1 (farnesyl-diphosphate farnesyltransferase 1)
- SMC4 (structural maintenance of chromosomes 4)
- FGFR2 (fibroblast growth factor receptor 2)
- H1-0 (H1.0 linker histone)
- AGR2 (anterior gradient 2, protein disulphide isomerase family member)
- ANLN (anillin, actin binding protein)
- CEACAM6 (CEA cell adhesion molecule 6)
- PPDPF (pancreatic progenitor cell differentiation and proliferation factor)
- LOC112694756 (uncharaterized LOC112694756)
- GPX2 (glutathione peroxidase 2)
- EIF1 (eukaryotic translation initiation factor 1)
- ATP1B1 (ATPase Na+/K+ transporting subunit beta 1)
- YWHAB (tyrosine 3-monooxygenase/tryptophan 5-monooxygenase activation protein beta)
- ACSL3 (acyl-CoA synthetase long chain family member 3)
- RPLP1 (ribosomal protein lateral stalk subunit P1)
- GNAS (GNAS complex locus)
- ACSS2 (acyl-CoA synthetase short chain family member 2)
- KPNB1 (karyopherin subunit beta 1)
- ASNS (asparagine synthetase (glutamine-hydrolyzing))
- TAF1D (TATA-box binding protein associated factor, RNA polymerase I subunit D)
- DLG1 (discs large MAGUK scaffold protein 1)
- MKI67 (marker of proliferation Ki-67)
- RPL35A (ribosomal protein L35a)
- HMGCS1 (3-hydroxy-3-methylglutaryl-CoA synthase 1)
- TOP2A (DNA topoisomerase II alpha)
- GSTP1 (glutathione S-transferase pi 1)
- MSMO1 (methylsterol monooxygenase 1)
- WDR45B (WD repeat domain 45B)
- ALDOC (aldolase, fructose-bisphosphate C)
- HLA-E (major histocompatibility complex, class I, E)
- SLC25A5 (solute carrier family 25 member 5)
- HSPD1 (heat shock protein family D (Hsp60) member 1)
- ACSL4 (acyl-CoA synthetase long chain family member 4)
- SREBF2 (sterol regulatory element binding transcription factor 2)
- CALM1 (calmodulin 1)
- FDPS (farnesyl diphosphate synthase)
- RAD21 (RAD21 cohesin complex component)
- S100A11 (S100 calcium binding protein A11)
- DIAPH3 (diaphanous related formin 3)
- ACSL1 (acyl-CoA synthetase long chain family member 1)
- EIF2S2 (eukaryotic translation initiation factor 2 subunit beta)
- PDIA6 (protein disulfide isomerase family A member 6)
- CD46 (CD46 molecule)
- HMGB1 (high mobility group box 1)
- XPO1 (exportin 1)
- NUCKS1 (nuclear casein kinase and cyclin dependent kinase substrate 1)
- CD2AP (CD2 associated protein)
- LMAN1 (lectin, mannose binding 1)
- FASN (fatty acid synthase)
- LYZ (lysozyme)
- CBX3 (chromobox 3)
- GARS1 (glycyl-tRNA synthetase 1)
- DEK (DEK proto-oncogene)
- GRB2 (growth factor receptor bound protein 2)
- HLA-A (major histocompatibility complex, class I, A)
- WARS1 (tryptophanyl-tRNA synthetase 1)
- RPL11 (ribosomal protein L11)
- RBM25 (RNA binding motif protein 25)
- PRKDC (protein kinase, DNA-activated, catalytic subunit)
- IDI1 (isopentenyl-diphosphate delta isomerase 1)
- CALM2 (calmodulin 2)
- HMGA1 (high mobility group AT-hook 1)
- RAB1A (RAB1A, member RAS oncogene family)
- H3-3B (H3.3 histone B)
- DDX5 (DEAD-box helicase 5)
- THOC2 (THO complex subunit 2)
- SLC7A11 (solute carrier family 7 member 11)
- MYL12B (myosin light chain 12B)
- SLC25A36 (solute carrier family 25 member 36)
- ATF5 (activating transcription factor 5)
- RPS21 (ribosomal protein S21)
- BIRC6 (baculoviral IAP repeat containing 6)
- HLA-C (major histocompatibility complex, class I, C)
- TMEM123 (transmembrane protein 123)
- STARD4 (StAR related lipid transfer domain containing 4)
- ZFP36L2 (ZFP36 like 2 zinc finger CCCH-type)
- RPL8 (ribosomal protein L8)
- CAMKMT (calmodulin-lysine N-methyltransferase)
- KDM3A (lysine demethylase 3A)
- TAX1BP1 (Tax1 binding protein 1)
- RPL23 (ribosomal protein L23)
- RNF168 (ring finger protein 168)
- PFN1 (profilin 1)
- TMBIM6 (transmembrane BAX inhibitor motif containing 6)
